AZD2858_A-427
Homo sapiens, Harmonizome dataset Tahoe Therapeutics Tahoe 100M Perturbation Atlas

AZD2858 perturbation in A-427 cell line (Tahoe Therapeutics)

Set type: drug perturbation
Association: gene-drug perturbation associations by differential expression of gene following drug perturbation
Measurement: gene expression by RNA-seq

Increased expression (100):
- HSP90AB1 (heat shock protein 90 alpha family class B member 1)
- HSP90AA1 (heat shock protein 90 alpha family class A member 1)
- LDHA (lactate dehydrogenase A)
- TPI1 (triosephosphate isomerase 1)
- NPM1 (nucleophosmin 1)
- ERRFI1 (ERBB receptor feedback inhibitor 1)
- HNRNPA2B1 (heterogeneous nuclear ribonucleoprotein A2/B1)
- EEF2 (eukaryotic translation elongation factor 2)
- LOC112694756 (uncharaterized LOC112694756)
- RPS12 (ribosomal protein S12)
- RPL3 (ribosomal protein L3)
- HNRNPH1 (heterogeneous nuclear ribonucleoprotein H1)
- GJA1 (gap junction protein alpha 1)
- CCDC200 (coiled-coil domain containing 200)
- RPS3 (ribosomal protein S3)
- RRM2 (ribonucleotide reductase regulatory subunit M2)
- EIF4A2 (eukaryotic translation initiation factor 4A2)
- RPL13A (ribosomal protein L13a)
- DNAJA1 (DnaJ heat shock protein family (Hsp40) member A1)
- PLEC (plectin)
- TPT1 (tumor protein, translationally-controlled 1)
- EEF1G (eukaryotic translation elongation factor 1 gamma)
- MYL12A (myosin light chain 12A)
- PPP1R15A (protein phosphatase 1 regulatory subunit 15A)
- PDK4 (pyruvate dehydrogenase kinase 4)
- RACK1 (receptor for activated C kinase 1)
- FXR1 (FMR1 autosomal homolog 1)
- RPS4X (ribosomal protein S4 X-linked)
- BRD2 (bromodomain containing 2)
- RPL11 (ribosomal protein L11)
- RPL7 (ribosomal protein L7)
- DYNC1H1 (dynein cytoplasmic 1 heavy chain 1)
- RPS17 (ribosomal protein S17)
- SERINC1 (serine incorporator 1)
- HSPA8 (heat shock protein family A (Hsp70) member 8)
- INTS6 (integrator complex subunit 6)
- EIF1 (eukaryotic translation initiation factor 1)
- SPTBN1 (spectrin beta, non-erythrocytic 1)
- RPL37A (ribosomal protein L37a)
- RSRC2 (arginine and serine rich coiled-coil 2)
- CCT7 (chaperonin containing TCP1 subunit 7)
- TPM3 (tropomyosin 3)
- HMGB2 (high mobility group box 2)
- RPS7 (ribosomal protein S7)
- BCL6 (BCL6 transcription repressor)
- DSPP (dentin sialophosphoprotein)
- NFE2L1 (NFE2 like bZIP transcription factor 1)
- RPL12 (ribosomal protein L12)
- CAVIN1 (caveolae associated protein 1)
- RPL7A (ribosomal protein L7a)
- YTHDC1 (YTH N6-methyladenosine RNA binding protein C1)
- HSPH1 (heat shock protein family H (Hsp110) member 1)
- UBB (ubiquitin B)
- HNRNPA1 (heterogeneous nuclear ribonucleoprotein A1)
- ENO1 (enolase 1)
- GABARAPL1 (GABA type A receptor associated protein like 1)
- AP2M1 (adaptor related protein complex 2 subunit mu 1)
- ARRDC3 (arrestin domain containing 3)
- BZW1 (basic leucine zipper and W2 domains 1)
- SMARCA5 (SNF2 related chromatin remodeling ATPase 5)
- SYNE2 (spectrin repeat containing nuclear envelope protein 2)
- RPL9 (ribosomal protein L9)
- CSNK1G3 (casein kinase 1 gamma 3)
- FTL (ferritin light chain)
- ITSN2 (intersectin 2)
- MBD5 (methyl-CpG binding domain protein 5)
- H1-5 (H1.5 linker histone, cluster member)
- PIK3R3 (phosphoinositide-3-kinase regulatory subunit 3)
- CALM1 (calmodulin 1)
- LRRC23 (leucine rich repeat containing 23)
- DNAJB1 (DnaJ heat shock protein family (Hsp40) member B1)
- INTS4 (integrator complex subunit 4)
- PRDX1 (peroxiredoxin 1)
- APTX (aprataxin)
- RPL23 (ribosomal protein L23)
- SQSTM1 (sequestosome 1)
- RLF (RLF zinc finger)
- HNRNPH3 (heterogeneous nuclear ribonucleoprotein H3)
- CALU (calumenin)
- DENND5A (DENN domain containing 5A)
- DDX3X (DEAD-box helicase 3 X-linked)
- APLP2 (amyloid beta precursor like protein 2)
- RPS18 (ribosomal protein S18)
- H1-4 (H1.4 linker histone, cluster member)
- PJA2 (praja ring finger ubiquitin ligase 2)
- FLNA (filamin A)
- EZR (ezrin)
- HDLBP (high density lipoprotein binding protein)
- TAF15 (TATA-box binding protein associated factor 15)
- RSL24D1 (ribosomal L24 domain containing 1)
- PPME1 (protein phosphatase methylesterase 1)
- CD164 (CD164 molecule)
- EIF3I (eukaryotic translation initiation factor 3 subunit I)
- SOD1 (superoxide dismutase 1)
- RPL17-C18orf32 (RPL17-C18orf32 readthrough)
- CCT5 (chaperonin containing TCP1 subunit 5)
- CPNE1 (copine 1)
- CUL3 (cullin 3)
- ZFC3H1 (zinc finger C3H1-type containing)
- CTNNB1 (catenin beta 1)

Decreased expression (100):
GAPDH NLGN1 SEMA3A TMSB10 ACTG1 SMURF2 AREG PDE4D MMP12 ANKRD12 SLC38A2 DPYD ALDH1A1 ROBO2 SMC4 PABPC1 MYL12B SEMA3C PFN1 VMP1 RASAL2 DLC1 SRGAP1 NHSL1 PTMA
PCDH7 HSPB1 BCHE CELF2 JMJD1C ATP5F1B ZNF804A YBX3 LRRTM4 NR5A2 KPNB1 TMEM41B ERBB4 CUBN YAP1 MAP1B DCBLD2 MKI67 HMGA1 RERE SLC2A3 EDARADD CMIP RPS23 DST
HMGA2 PDGFC CENPF CMSS1 RTN4 PTMS ANKRD28 TOP2A KRR1 ITGBL1 RAB7A TMEM123 CNRIP1 POTEF EHBP1 BIRC3 TRMT112 NF1 RPL8 TGM2 CARD16 CCN2 RBMX IMMP2L PDIA6
TENM3 LMO7 NAV3 RAB10 NEBL PRR11 TM4SF1 KIF18B RPS29 NFAT5 CUX1 P4HB CENPE MAP4 UBE2E2 TAS2R14 RABGAP1L ASH1L ERC1 MAP1LC3B RPS15 EGR1 KCNQ5 NCAPD2 CBX3
